Alpelisib_MIA PaCa-2
Homo sapiens, Harmonizome dataset Tahoe Therapeutics Tahoe 100M Perturbation Atlas

Alpelisib perturbation in MIA PaCa-2 cell line (Tahoe Therapeutics)

Set type: drug perturbation
Association: gene-drug perturbation associations by differential expression of gene following drug perturbation
Measurement: gene expression by RNA-seq

Increased expression (100):
- DST (dystonin)
- PSD3 (pleckstrin and Sec7 domain containing 3)
- TP63 (tumor protein p63)
- RUNX1 (RUNX family transcription factor 1)
- WWTR1 (WW domain containing transcription regulator 1)
- MACF1 (microtubule actin crosslinking factor 1)
- BIRC3 (baculoviral IAP repeat containing 3)
- HDAC9 (histone deacetylase 9)
- WARS1 (tryptophanyl-tRNA synthetase 1)
- CANX (calnexin)
- ZBTB38 (zinc finger and BTB domain containing 38)
- CD44 (CD44 molecule (IN blood group))
- SOD2 (superoxide dismutase 2)
- NFKBIA (NFKB inhibitor alpha)
- P4HB (prolyl 4-hydroxylase subunit beta)
- NPAS2 (neuronal PAS domain protein 2)
- CMIP (c-Maf inducing protein)
- MYOF (myoferlin)
- COL5A2 (collagen type V alpha 2 chain)
- ZDHHC14 (zDHHC palmitoyltransferase 14)
- HOMER1 (homer scaffold protein 1)
- NFAT5 (nuclear factor of activated T cells 5)
- CFLAR (CASP8 and FADD like apoptosis regulator)
- BCAR3 (BCAR3 adaptor protein, NSP family member)
- GBE1 (1,4-alpha-glucan branching enzyme 1)
- EEF1G (eukaryotic translation elongation factor 1 gamma)
- SEMA3C (semaphorin 3C)
- RPS2 (ribosomal protein S2)
- BNIP3L (BCL2 interacting protein 3 like)
- TNS3 (tensin 3)
- GOLGB1 (golgin B1)
- RAD51B (RAD51 paralog B)
- ERO1A (endoplasmic reticulum oxidoreductase 1 alpha)
- FTH1 (ferritin heavy chain 1)
- SFTPA2 (surfactant protein A2)
- PPP1R15A (protein phosphatase 1 regulatory subunit 15A)
- EEF1A1 (eukaryotic translation elongation factor 1 alpha 1)
- MB21D2 (Mab-21 domain containing 2)
- ZSWIM6 (zinc finger SWIM-type containing 6)
- TGM2 (transglutaminase 2)
- APLP2 (amyloid beta precursor like protein 2)
- HSPA8 (heat shock protein family A (Hsp70) member 8)
- DNER (delta/notch like EGF repeat containing)
- PARP14 (poly(ADP-ribose) polymerase family member 14)
- DNAJC5 (DnaJ heat shock protein family (Hsp40) member C5)
- ASAP2 (ArfGAP with SH3 domain, ankyrin repeat and PH domain 2)
- SPTAN1 (spectrin alpha, non-erythrocytic 1)
- STAT1 (signal transducer and activator of transcription 1)
- TTC3 (tetratricopeptide repeat domain 3)
- ANXA2 (annexin A2)
- DPYD (dihydropyrimidine dehydrogenase)
- SQSTM1 (sequestosome 1)
- SPAG9 (sperm associated antigen 9)
- RSAD2 (radical S-adenosyl methionine domain containing 2)
- HSP90AB1 (heat shock protein 90 alpha family class B member 1)
- RCOR1 (REST corepressor 1)
- HNRNPA2B1 (heterogeneous nuclear ribonucleoprotein A2/B1)
- HIVEP2 (HIVEP zinc finger 2)
- OAS3 (2'-5'-oligoadenylate synthetase 3)
- CAPRIN2 (caprin family member 2)
- EIF4G1 (eukaryotic translation initiation factor 4 gamma 1)
- TM4SF1 (transmembrane 4 L six family member 1)
- RNF213 (ring finger protein 213)
- ERC1 (ELKS/RAB6-interacting/CAST family member 1)
- IFIT1 (interferon induced protein with tetratricopeptide repeats 1)
- SMURF2 (SMAD specific E3 ubiquitin protein ligase 2)
- IFIT3 (interferon induced protein with tetratricopeptide repeats 3)
- EREG (epiregulin)
- HOOK2 (hook microtubule tethering protein 2)
- VEGFC (vascular endothelial growth factor C)
- DSCAM (DS cell adhesion molecule)
- EGFR (epidermal growth factor receptor)
- IQGAP1 (IQ motif containing GTPase activating protein 1)
- RPS18 (ribosomal protein S18)
- LOXL2 (lysyl oxidase like 2)
- YEATS2 (YEATS domain containing 2)
- FOS (Fos proto-oncogene, AP-1 transcription factor subunit)
- EPHA4 (EPH receptor A4)
- B2M (beta-2-microglobulin)
- HDLBP (high density lipoprotein binding protein)
- TRIO (trio Rho guanine nucleotide exchange factor)
- IQCJ-SCHIP1 (IQCJ-SCHIP1 readthrough)
- LYST (lysosomal trafficking regulator)
- IMMP2L (inner mitochondrial membrane peptidase subunit 2)
- HERC4 (HECT and RLD domain containing E3 ubiquitin protein ligase 4)
- MCTP1 (multiple C2 and transmembrane domain containing 1)
- KCNMA1 (potassium calcium-activated channel subfamily M alpha 1)
- AHNAK (AHNAK nucleoprotein)
- PDE10A (phosphodiesterase 10A)
- DTX3L (deltex E3 ubiquitin ligase 3L)
- LDHA (lactate dehydrogenase A)
- SGMS2 (sphingomyelin synthase 2)
- RCAN1 (regulator of calcineurin 1)
- NEK10 (NIMA related kinase 10)
- BRD2 (bromodomain containing 2)
- C6orf62 (chromosome 6 open reading frame 62)
- PLEKHA4 (pleckstrin homology domain containing A4)
- NCEH1 (neutral cholesterol ester hydrolase 1)
- RPL12 (ribosomal protein L12)
- KTN1 (kinectin 1)

Decreased expression (100):
VIM TMSB10 PTMA GAPDH RPL35A TPT1 FTL RPS6 DLG1 SERPINE1 RPS19 RPS24 ACTG1 CENPF RPL31 TOP2A EIF1 POTEF HSP90B1 RPL37A MT2A GPRC5A TMSB4X RPS27A NUCKS1
RPL36A RPS23 RPS12 EIF5B HSPA5 SLC38A2 PRRC2C WSB1 SRGAP1 RPS3 HSP90AA1 IL1RAPL1 SMC4 KPNB1 TOMM20 VDAC1 XPO1 MKI67 FBXO11 RPL34 RPS14 BRWD1 RPS25 KHDRBS1 RPL19
ENO2 EGR1 S100A10 TRA2A NPM1 MT1X PNISR PABPC1 RPLP2 RBM25 RACK1 RPL38 RTN4 ARL6IP1 WDR45B RPL11 GARS1 HMGA1 RPL37 THOC2 RPL28 SRGN S100A9 RPL7A RPS29
RPL26 OGA KMT2C GNAS RPLP1 SNX14 CAP1 MYL12A CBX3 ZMYND8 MATR3 RPL5 LRCH3 AP3B1 ZNF217 TNPO1 RPS20 ARID4B TOP1 TNFRSF10D HNRNPH1 SMURF1 SNX3 SBF2 SEPTIN7
